pioglitazone DB01132 rat GSE21329 sample 2841
Rattus norvegicus, Enrichr library Drug Perturbations from GEO

Study: GSE21329
Set type: genes differentially expressed after treatment with a drug or compound
Resource: http://www.ncbi.nlm.nih.gov/geo/

Up-regulated or higher (279):
Cyp4b1, Col1a2, Asns, Uqcrh, Atp5mc1, Eci2, Cat, Col4a1, Timm8b, C1h19orf12, Pgam1, Insig1, Uqcr11, Star, Hadh, B2m, Ly6e, Sdhd, Agpat3, Abhd12, Pdk4, Gabarapl2, Usp12, Me1, Mtarc2,
Pxmp2, Prdx1, Atp5pb, Ucp3, Fabp5, Coa5, Ndufb4, Slc25a5, Mbp, Etfdh, Mtarc1, mt-Nd2, Cox5b, Pdha1, Vegfb, Bckdhb, Abcd2, Cpt1b, Uqcrfs1, Gm2a, Dld, Acaca, Podn, Thrsp, Sdha,
Lrrc58, Chchd2, Idh3a, Bnip3, mt-Co1, Vdac2, Sidt2, Tmbim6, Mgst2, Cisd1, Ndufv1, Ndufb5, LOC100362824, Gpi, Atp5f1e, Kdr, Cox7b, Tpi1, Idh3g, Rdh11, Uqcrc1, Col15a1, Plod1, Fh, Suclg1,
Atp1a2, Irf7, Lipe, Fads3, Acaa2, Cpt2, Hadhb, Hsd17b12, Dolk, Cox7a2, Rbp4, Dgat1, Dnajc15, Fgfrl1, Ifi27, Ndufa9, Atp5f1d, Elovl6, Plin4, Aspn, Pdhx, Ran, Kgd4, Tkt, Zwint,
Abcg1, Uqcrb, Echdc1, Sod1, Cox6a1, Samm50, Aldoa, Ppp2r5a, Qdpr, Slc25a39, Ogdh, Col5a3, Resp18, Pdhb, Etfb, Acadsb, Glo1, Ldhb, Cyp2b2, Ptprn, Atp5f1c, Hspe1, Rragc, Pnpla2, Hspd1,
Ybx1, Fdps, Agpat2, Iscu, Ndufb11, Tmem140, Ca5b, Idh3b, Phgdh, Gapdh, Idh1, Hbb-bt, S100a11, Cyc1, Postn, Ndufb3, Col4a2, Coxfa4, Ech1, Cycs, Angptl4, Ndufv2, Ndufs7, Atp5mk, Gys2,
Hmgcs1, Ndufs3, Atp5f1b, Fabp4, Ndufa3, Ca3, Bcap31, Capns1, Plbd1, Hsd17b4, Atp5pd, Alb, Col3a1, Ephx2, Mpc1, Ghitm, Pfkfb3, Elovl5, Ugp2, Atp5f1a, Ndufs2, Uqcrq, Gpihbp1, Cox5a, Acat1,
Ccdc3, Fah, Col1a1, Chp1, Nid2, Sdhb, Mlycd, Ndufb6, Hba-a3, Uqcrc2, Phb2, Phyh, Acadvl, Aqp7, Glrx5, Nudt7, Cd36, Ndufb7, Gpt, Grcc10, Hbbl1, Ndufc1, Acsl1, Atp5mf, Cd164,
LOC100363662, Lpcat3, Slc25a10, Apmap, Ndufa11, Mcee, Auh, HBA1, Rtn4, Ifi27l2a, Cs, Prdx2, Slc27a1, Aldh9a1, Chchd10, Atp5po, LOC100360507, Mtfr1l, Cox4i1, Pigy, Cox6c, Uqcr10, Fasn, Pck1, Tmem14c,
Timm23, Aco2, Mdh1, Yjefn3, Pla2g15, Acly, Mdh2, Mgst1, Etfa, Sucla2, Nfatc4, Cox8a, F3, Decr1, Cmbl, Adig, Pgap2, Dbi, Ldha, Acadl, Hadha, Ndufab1, Slc25a1, Mocs2, Pc,
Ndufs5, Cox7c, Sdhc, Acadm, Ndufb9, Atp6v0e1, G6pd, Cidea, FAM213A, Cdo1, Gpam, Atp5mc3, Hbb-b1, Retsat, Acox1, Cfd, Ppia, Fabp3, Rbp7, LOC257642, Ndufa1, Ndufb1, Cox6b1, Tnc, Aco1,
Psat1, Lgals1, Pde3b, Tlcd3b

Down-regulated or lower (321):
Serinc3, Sdcbp, Ppp1cc, Hspa5, Cldn5, Fau, Cct5, Rpl19, Aprt, Cd53, Aoc3, Rnase4, Ctsb, Pdia6, Plxnb2, Tril, Gnai2, Csf1r, Rpl26, Rps7, Eif5a, Gadd45a, Pmp22, Sat1, Cygb,
Ddx17, Tmem176a, LOC363715, Ddx6, Lyz2, Nnat, Serping1, Cd63, Mylk, Degs1, Cct4, Ywhaq, Prnp, Rbm3, Lipa, Btg2, Arpc5, Mmp14, Lama2, Rpl34, Lgals3, Arpc1b, Cd151, Dap, Rps28,
Btg1, LOC100362543, Cd99, Akr1a1, Ccdc80, LOC100363838, Prkar2b, LOC100362049, Rpl36a, Ramp1, Niban2, Pla2g2a, Stmp1, Rpl23, Ctnna1, Slc48a1, Scpep1, Rpl28, Spint2, Pdgfra, Prdx6, Rpl13a, Tmem59, Ptgds, Rpl10,
Gsn, Calm1, Tubb5, Rps2, Cbr3, Actg1, Rps3, Rps6, Gpx1, Hsp90b1, Rplp0, Igfbp5, Tmem176b, Apoe, Rps13, Rpl8, Tnxb, Laptm5, Rpsa, Ctsh, Id3, Rpl18a, Cyp1b1, Tpm4, Rps9,
Rpl31, Ces1d, Rps29, Tgm2, Anxa5, Igf2r, Rps19, Rps2-ps42, Enpp2, Plaat3, Eef1a1, Dpt, Hspb1, Gatm, Rpl6, Gpx3, Lgmn, Anxa4, Crispld2, Anxa1, Atp1a1, LOC100912446, Ptma, Cd9, Anxa6,
Fn1, Lcn2, Rplp1, G0s2, Tns1, Rps26, S100a4, Rpl15, Psap, Arpc4, Hmgn1, Aldh1a1, S100b, Ids, Prps2, Rps18, Igfbp4, Rps5, Itm2c, Ifitm2, Arhgdia, Rpl17, Csrp1, Hmgb1-ps33, Dcn,
Pxdn, Htra1, Rpl37, Eef1a1l2, Mgp, Zfp36l1, Rpl7, Pabpc1, Capzb, Ssr4, Rps3a, Rpl23a, Gstt3, Sult1a1, Rpl37a-ps12, Anxa11, Fcgr2al1, Aqp1, Rpl3, Ppib, Axl, Ndrg2, Ndrg1, Flna, Sparcl1,
Rpl22, Fcer1g, Atp1b3, Ptgr1, Rpl32, Cst3, Eif1, Cryab, Ctsl, Rps15, Gda, Dnase1l3, Uba52, Sparc, Ppp2cb, Rps8, Tns3, Lrp1, Pnp, Rhob, LOC100360491, Clu, RT1-Da, Rps12, Tubb4b,
Eef1g, Tf, Atp1b1, Cotl1, Lum, RT1-Db1, Fhl1, Rps23, Tgfbi, Pmepa1, H3f3b, Rpl9, Sulf2, Ctsa, Cd74, Cavin3, Rpl11, Myl6, Fbn1, Ifitm1, Atp6v0c, Ctsz, Grina, Cd68, Dpysl2,
Col14a1, Rpl10a, Tagln2, Rps16, Crip2, Timp1, Eef1b2, Art3, Tmem98, Rps4x, Grifin, Rpl41, Sncg, Ywhaz, Rpl12, Nap1l1, Myadm, Lcp1, Rpl7a, Laptm4b, Igfbp7, Calm2, Eif3l, Ccl6, Oxtr,
Rps11, Serpina3n, Dab2, Gabarap, Nav1, Actr2, Rps27, Aldh2, Ahnak, Capg, Nrp1, Rps14, Fgfr1, Pebp1, Selenbp1, Rpl27a, Myh9, Lep, Crip1, Pon2, Sptan1, Arhgdib, Rps27a, Rpl4, Tspan12,
Mxra8, Cfl1, App, Zyx, Slc12a2, Arf4, Mrfap1, Itm2b, Spp1, Rps15a, Rps17, Rps10, Fads1, Egr1, LOC100361467, Selenow, S100a10, Pi16, Rps21, Tpt1, Wdr1, Cxcl12, Gpnmb, Actb, Rpl38,
Rack1, Emp3, Plp2, Atf5, Tuba1c, Pf4, Rpl18, Rpl29, Eif3h, St3gal5, Pea15, Ltbp4, Glis2, Rpl35, Ecm1, Alcam, Xdh, Eef2, Rpl5, Dynll1, Copz1
